Organism: Homo sapiens
Source: DSigDB
Evidence: expression signature from Connectivity Map microarrays

Down in HL60 cells (1):
- NCKAP1L (NCK associated protein 1 like)

Up in PC3 cells (2):
- MIR612 (microRNA 612)
- NEAT1 (nuclear paraspeckle assembly transcript 1)

Compound: liothyronine
